CPC008 VCAP 24H-BRD-U88878891-10.0
Homo sapiens, Enrichr library LINCS L1000 Chem Pert

Set type: genes differentially expressed after treatment with a drug or compound
Resource: https://clue.io/

Up-regulated or higher (25):
- CHD7 (chromodomain helicase DNA binding protein 7)
- PSME2 (proteasome activator subunit 2)
- CHIC2 (cysteine rich hydrophobic domain 2)
- FAM149B1 (family with sequence similarity 149 member B1)
- MLLT11 (MLLT11 transcription factor 7 cofactor)
- CDKL5 (cyclin dependent kinase like 5)
- HSPA13 (heat shock protein family A (Hsp70) member 13)
- DEGS1 (delta 4-desaturase, sphingolipid 1)
- EGFR (epidermal growth factor receptor)
- DAXX (death domain associated protein)
- CDC14B (cell division cycle 14B)
- ELMO1 (engulfment and cell motility 1)
- BOP1 (BOP1 ribosomal biogenesis factor)
- ASB1 (ankyrin repeat and SOCS box containing 1)
- TIMM17B (translocase of inner mitochondrial membrane 17B)
- APAF1 (apoptotic peptidase activating factor 1)
- ANKRD27 (ankyrin repeat domain 27)
- CDC14A (cell division cycle 14A)
- STAT5B (signal transducer and activator of transcription 5B)
- ZNHIT2 (zinc finger HIT-type containing 2)
- FERMT2 (FERM domain containing kindlin 2)
- LYRM1 (LYR motif containing 1)
- GPX3 (glutathione peroxidase 3)
- ARMC8 (armadillo repeat containing 8)
- OXCT1 (3-oxoacid CoA-transferase 1)

Down-regulated or lower (20):
JUN, LHCGR, IL22RA1, ASB4, PPFIBP2, MOG, CAPN10, SMNDC1, NFIB, NR4A3, KIAA0894, CSGALNACT2, CEP72, P2RY13, TCF12, ITGB5, ATP6V1E1, DYRK1B, BMAL1, PPIA
